# CRCGN008_HEPG2_24H:A09

Organism: Homo sapiens
Source: Harmonizome dataset Carcinogenome Chemical Perturbation Carcinogenicity Signatures
Set type: small molecule perturbation
Association: gene-small molecule perturbation associations by differential expression of gene following small molecule perturbation
Measurement: gene expression by L1000 assay

2,6-dinitrotoluene 9.85 um perturbation at 24 h in HEPG2 (Carcinogenome)

Increased expression (45):
HLA-DMA, P4HTM, CBR3, NOTCH1, UBQLN2, GSTZ1, PPP1R13B, INPP4B, KCNK1, MAPKAPK5, CIAO3, NNT, ABHD4, CHN1, ICAM1, GATA3, SSBP2, PPIC, MAP7, CCNF, PSMB8, CDCA4, SUV39H1, ZNF146, SCRN1,
SATB1, GDPD5, SACM1L, MAP3K4, RAB31, LOC122526780, DHX29, BLCAP, RBM28, DNAJB2, MLST8, MSRA, DROSHA, DHPS, MKNK1, RSU1, MLEC, CSK, PYCR1, ECD

Decreased expression (108):
- SLC35F2 (solute carrier family 35 member F2)
- PEG10 (paternally expressed 10)
- DNAJC15 (DnaJ heat shock protein family (Hsp40) member C15)
- PCNA (proliferating cell nuclear antigen)
- ZNF586 (zinc finger protein 586)
- NUP93 (nucleoporin 93)
- MAPK13 (mitogen-activated protein kinase 13)
- TLCD3A (TLC domain containing 3A)
- FGFR4 (fibroblast growth factor receptor 4)
- TRIB3 (tribbles pseudokinase 3)
- ST6GALNAC2 (ST6 N-acetylgalactosaminide alpha-2,6-sialyltransferase 2)
- FASTKD5 (FASTK mitochondrial RNA regulator 5)
- GNAS (GNAS complex locus)
- DDIT4 (DNA damage inducible transcript 4)
- SUPV3L1 (Suv3 like RNA helicase)
- FRZB (frizzled related protein)
- FABP5 (fatty acid binding protein 5)
- PKIG (cAMP-dependent protein kinase inhibitor gamma)
- MPZL1 (myelin protein zero like 1)
- RPGRIP1L (RPGRIP1 like)
- ATF5 (activating transcription factor 5)
- DCAF6 (DDB1 and CUL4 associated factor 6)
- DCC (DCC netrin 1 receptor)
- ACAA1 (acetyl-CoA acyltransferase 1)
- SMIM29 (small integral membrane protein 29)
- EAPP (E2F associated phosphoprotein)
- CRK (CRK proto-oncogene, adaptor protein)
- CDC25B (cell division cycle 25B)
- FAABTP (fatty acid amide binding transmembrane protein)
- SERTAD3 (SERTA domain containing 3)
- PHKG2 (phosphorylase kinase catalytic subunit gamma 2)
- ZNF154 (zinc finger protein 154)
- FGF3 (fibroblast growth factor 3)
- PCDHA9 (protocadherin alpha 9)
- CRLF2 (cytokine receptor like factor 2)
- SLC30A1 (solute carrier family 30 member 1)
- GSG1 (germ cell associated 1)
- GNGT2 (G protein subunit gamma transducin 2)
- TAF4B (TATA-box binding protein associated factor 4b)
- ZNF362 (zinc finger protein 362)
- ZNF10 (zinc finger protein 10)
- ZNF343 (zinc finger protein 343)
- CGRRF1 (cell growth regulator with ring finger domain 1)
- ZNF671 (zinc finger protein 671)
- PRND (prion like protein doppel)
- CDKL2 (cyclin dependent kinase like 2)
- ZNF548 (zinc finger protein 548)
- NRDE2 (NRDE-2, necessary for RNA interference, domain containing)
- PPP2R3C (protein phosphatase 2 regulatory subunit B''gamma)
- IFT70A (intraflagellar transport 70A)
- PPT2 (palmitoyl-protein thioesterase 2)
- KIF13A (kinesin family member 13A)
- SFT2D2 (SFT2 domain containing 2)
- PCDHB8 (protocadherin beta 8)
- GTPBP8 (GTP binding protein 8)
- LRPAP1 (LDL receptor related protein associated protein 1)
- ZNF682 (zinc finger protein 682)
- ADAMTSL2 (ADAMTS like 2)
- CNTN5 (contactin 5)
- CD24 (CD24 molecule)
- DAPP1 (dual adaptor of phosphotyrosine and 3-phosphoinositides 1)
- ZHX2 (zinc fingers and homeoboxes 2)
- ZNF667 (zinc finger protein 667)
- COLQ (collagen like tail subunit of asymmetric acetylcholinesterase)
- ZDHHC13 (zDHHC palmitoyltransferase 13)
- ZNF493 (zinc finger protein 493)
- EVX1 (even-skipped homeobox 1)
- KCNJ16 (potassium inwardly rectifying channel subfamily J member 16)
- PGK2 (phosphoglycerate kinase 2)
- RAI14 (retinoic acid induced 14)
- ZNF135 (zinc finger protein 135)
- TCP11 (t-complex 11)
- DNAH2 (dynein axonemal heavy chain 2)
- GALNT6 (polypeptide N-acetylgalactosaminyltransferase 6)
- SLC4A8 (solute carrier family 4 member 8)
- PLA2G2E (phospholipase A2 group IIE)
- GUCY2F (guanylate cyclase 2F, retinal)
- MTNR1B (melatonin receptor 1B)
- DIO3 (iodothyronine deiodinase 3)
- VWA7 (von Willebrand factor A domain containing 7)
- STAT4 (signal transducer and activator of transcription 4)
- ZNF132 (zinc finger protein 132)
- KCTD15 (potassium channel tetramerization domain containing 15)
- ZNF814 (zinc finger protein 814)
- GAGE1 (G antigen 1)
- SOX12 (SRY-box transcription factor 12)
- ZNF711 (ZFX family zinc finger ZNF711)
- OR2B6 (olfactory receptor family 2 subfamily B member 6)
- PLIN2 (perilipin 2)
- CCDC102B (coiled-coil domain containing 102B)
- ALDH7A1 (aldehyde dehydrogenase 7 family member A1)
- NR1H4 (nuclear receptor subfamily 1 group H member 4)
- SPTA1 (spectrin alpha, erythrocytic 1)
- CRYGD (crystallin gamma D)
- CCR6 (C-C motif chemokine receptor 6)
- GALNT14 (polypeptide N-acetylgalactosaminyltransferase 14)
- KDM4D (lysine demethylase 4D)
- TK2 (thymidine kinase 2)
- FKBP6 (FKBP prolyl isomerase family member 6 (inactive))
- MT1F (metallothionein 1F)
- COQ8B (coenzyme Q8B)
- SLC35F5 (solute carrier family 35 member F5)
- GJA5 (gap junction protein alpha 5)
- SLC5A4 (solute carrier family 5 member 4)
- TM9SF3 (transmembrane 9 superfamily member 3)
- DSTYK (dual serine/threonine and tyrosine protein kinase)
- DOC2B (double C2 domain beta)
- NR2F6 (nuclear receptor subfamily 2 group F member 6)
